Gene list: CPC006 MCF7 6H-BRD-A18763547-10.0
Species: Homo sapiens
Database: Enrichr library LINCS L1000 Chem Pert
Set type: genes differentially expressed after treatment with a drug or compound
Resource: https://clue.io/

Up-regulated or higher (120):
- ADAM11 (ADAM metallopeptidase domain 11)
- ADAMTS7 (ADAM metallopeptidase with thrombospondin type 1 motif 7)
- ADCYAP1 (adenylate cyclase activating polypeptide 1)
- ADH5 (alcohol dehydrogenase 5 (class III), chi polypeptide)
- AICDA (activation induced cytidine deaminase)
- AIPL1 (AIP like 1 HSP90 co-chaperone)
- AK2 (adenylate kinase 2)
- ALDH3B1 (aldehyde dehydrogenase 3 family member B1)
- AMACR (alpha-methylacyl-CoA racemase)
- AMDHD2 (amidohydrolase domain containing 2)
- ANAPC5 (anaphase promoting complex subunit 5)
- ANKRD17 (ankyrin repeat domain 17)
- ARHGAP32 (Rho GTPase activating protein 32)
- ARHGAP33 (Rho GTPase activating protein 33)
- ARID4B (AT-rich interaction domain 4B)
- ARID5B (AT-rich interaction domain 5B)
- ASRGL1 (asparaginase and isoaspartyl peptidase 1)
- ATN1 (atrophin 1)
- ATP1A1 (ATPase Na+/K+ transporting subunit alpha 1)
- ATP6V1C1 (ATPase H+ transporting V1 subunit C1)
- BCKDK (branched chain keto acid dehydrogenase kinase)
- BCL10 (BCL10 immune signaling adaptor)
- BHLHE40 (basic helix-loop-helix family member e40)
- BUB1 (BUB1 mitotic checkpoint serine/threonine kinase)
- C11orf71 (chromosome 11 open reading frame 71)
- C2CD5 (C2 calcium dependent domain containing 5)
- C5 (complement C5)
- CACNA1D (calcium voltage-gated channel subunit alpha1 D)
- CACNG4 (calcium voltage-gated channel auxiliary subunit gamma 4)
- CACNG5 (calcium voltage-gated channel auxiliary subunit gamma 5)
- CACYBP (calcyclin binding protein)
- CALU (calumenin)
- CAPN10 (calpain 10)
- CARMIL1 (capping protein regulator and myosin 1 linker 1)
- CAST (calpastatin)
- CBLL1 (Cbl proto-oncogene like 1)
- CCDC59 (coiled-coil domain containing 59)
- CCL25 (C-C motif chemokine ligand 25)
- CCND2 (cyclin D2)
- CCR9 (C-C motif chemokine receptor 9)
- CD209 (CD209 molecule)
- CD40 (CD40 molecule)
- CDC14B (cell division cycle 14B)
- CDH3 (cadherin 3)
- CDHR1 (cadherin related family member 1)
- CEP76 (centrosomal protein 76)
- CHRDL1 (chordin like 1)
- CIZ1 (CDKN1A interacting zinc finger protein 1)
- CLEC7A (C-type lectin domain containing 7A)
- CLPX (caseinolytic mitochondrial matrix peptidase chaperone subunit X)
- CLTA (clathrin light chain A)
- COL1A1 (collagen type I alpha 1 chain)
- COPZ2 (coat protein complex I subunit zeta 2)
- CPD (carboxypeptidase D)
- CR2 (complement C3d receptor 2)
- CRYZ (crystallin zeta)
- CST6 (cystatin E/M)
- DBP (D-box binding PAR bZIP transcription factor)
- DLGAP4 (DLG associated protein 4)
- DSG2 (desmoglein 2)
- EGFR (epidermal growth factor receptor)
- EI24 (EI24 autophagy associated transmembrane protein)
- EIF1AX (eukaryotic translation initiation factor 1A X-linked)
- EIF5A (eukaryotic translation initiation factor 5A)
- EP400 (E1A binding protein p400)
- EPHX2 (epoxide hydrolase 2)
- ERLIN1 (ER lipid raft associated 1)
- ESR1 (estrogen receptor 1)
- FAIM (Fas apoptotic inhibitory molecule)
- FAM149B1 (family with sequence similarity 149 member B1)
- FBXL12 (F-box and leucine rich repeat protein 12)
- FBXO11 (F-box protein 11)
- GARRE1 (granule associated Rac and RHOG effector 1)
- GCFC2 (GC-rich sequence DNA-binding factor 2)
- GCLC (glutamate-cysteine ligase catalytic subunit)
- GPER1 (G protein-coupled estrogen receptor 1)
- GPR137 (G protein-coupled receptor 137)
- H2BC4 (H2B clustered histone 4)
- HBB (hemoglobin subunit beta)
- HDGFL3 (HDGF like 3)
- HIGD1B (HIG1 hypoxia inducible domain family member 1B)
- HIGD2A (HIG1 hypoxia inducible domain family member 2A)
- HLA-DOA (major histocompatibility complex, class II, DO alpha)
- HLA-DQB1 (major histocompatibility complex, class II, DQ beta 1)
- HNF4G (hepatocyte nuclear factor 4 gamma)
- HOMER2 (homer scaffold protein 2)
- IER3 (immediate early response 3)
- IL6ST (interleukin 6 cytokine family signal transducer)
- ITPR1 (inositol 1,4,5-trisphosphate receptor type 1)
- JUN (Jun proto-oncogene, AP-1 transcription factor subunit)
- KRIT1 (KRIT1 ankyrin repeat containing)
- LINC03124 (long independently transcribed non-coding RNA 3124)
- LZTS1 (leucine zipper tumor suppressor 1)
- NAXD (NAD(P)HX dehydratase)
- NOTCH1 (notch receptor 1)
- NPHP4 (nephrocystin 4)
- NPRL3 (NPR3 like, GATOR1 complex subunit)
- ODR4 (odr-4 GPCR localization factor homolog)
- P4HA2 (prolyl 4-hydroxylase subunit alpha 2)
- PCGF2 (polycomb group ring finger 2)
- PDLIM2 (PDZ and LIM domain 2)
- PLCE1 (phospholipase C epsilon 1)
- PRCP (prolylcarboxypeptidase)
- PROS1 (protein S)
- QKI (QKI, KH domain containing RNA binding)
- RAD50 (RAD50 double strand break repair protein)
- REEP5 (receptor accessory protein 5)
- RERGL (RERG like)
- SLC27A3 (solute carrier family 27 member 3)
- SMNDC1 (survival motor neuron domain containing 1)
- SORBS3 (sorbin and SH3 domain containing 3)
- SPAG7 (sperm associated antigen 7)
- SYNE2 (spectrin repeat containing nuclear envelope protein 2)
- TAF1A (TATA-box binding protein associated factor, RNA polymerase I subunit A)
- TLCD3A (TLC domain containing 3A)
- TMCO1 (transmembrane and coiled-coil domains 1)
- TRIM13 (tripartite motif containing 13)
- USP14 (ubiquitin specific peptidase 14)
- XPNPEP1 (X-prolyl aminopeptidase 1)
- XPO7 (exportin 7)

Down-regulated or lower (41):
ACAA1, AGGF1, ALDH1A1, ALDH9A1, ALDOA, ARHGAP25, ARHGAP26, ARHGEF2, ATIC, ATP5MG, ATP5MJ, BEX4, BGN, CACNA1I, CD2BP2, CHST3, CLEC1B, CLEC2B, COPB2, CTNNA1, DCAF6, DNAJC1, DPP6, EDEM3, EED,
EXT2, FGFR2, FXYD7, GATA3, GH1, HFE, LHFPL6, LOC220594, MCOLN1, MELK, NOP14-AS1, NRAS, PLEKHJ1, QTMAN, SERPINA6, TLE6
